Organism: Homo sapiens
Source: Enrichr library RummaGEO DrugPerturbations 2025
Set type: genes differentially expressed after treatment with a drug or compound
Resource: https://rummageo.com/

Up-regulated or higher (236):
MYRF, ICAM1, TRABD2A, EIF2S3, RAD51D, MYCBP2, DBR1, LHX1, CCNL1, NPIPB9, NEBL, TMEM204, E2F2, NT5DC3, PTGFR, BLK, GPR160, ZNF404, MNMIP1, SUPT7L, TNRC6A, OLFML2A, MAN2A1, GPRC5A, ANGPTL1,
DNAJA4, TUB, C2orf72, BRI3BP, SYNM, TNNC1, ZNF525, RRAGD, ESPL1, PPP1R3E, PABIR3, ERO1A, P4HA1, FANCA, TMEM209, INTS3, UVSSA, SCARB1, CRYZL1, PLCXD1, PPFIA4, KDSR, HERC5, CD109, AMPD3,
ERC2, OAS2, ASNS, EPS8, PMS1, KHDC4, YEATS2, VLDLR, INVS, BAIAP2L1, CEACAM19, STXBP1, NEK1, PNMA8A, MANBA, SLC15A4, PTGR2, SALL4, ANKS1B, FNDC3B, XNDC1N, STX3, PPP1R14C, ZNF565, CDH9,
CHD6, GPR155, WSB1, PPM1J, TRAIP, PLAU, ZSWIM6, ADCY7, GNG5B, DSN1, ZBTB25, LAMC3, NAV1, CARD8, HBEGF, PLSCR1, MSANTD2, FLVCR1, SENP2, SYNE3, ZNF625, LPIN2, AKAP5, P4HA2, COL6A3,
VAMP1, ZNF215, PTPRZ1, RAB3B, TBC1D2B, HACE1, MLPH, LPAR3, CYP2W1, C1GALT1, IL10RA, ZBTB21, DENND3, TTYH2, RBM4B, NDEL1, MYZAP, TRPV3, BBX, IQGAP3, FBXO42, EIF4A2, FAM162A, DDX55, CAMK2A,
CDC45, PRKAA2, FBF1, LGI3, GLDC, CCNE2, MGAT5, C8orf88, CAPRIN2, KLHL31, RHBDL3, GAD1, FHIP1B, KDM3A, PCLAF, SKOR1, PABPC1L, ACAD11, ANKK1, DNAJC22, LGALS8, DHFR, TTC39A, DENND5A, INSIG2,
GOLGA8B, KCNC3, ZNF888, MUCL1, CNNM1, ZNF471, STX16, SMAD9, RIMKLA, CLIC6, CD36, TRIM52, RTL3, TRPM8, ZNF141, ZNF789, ZNF274, ITGB3, HOXA13, CAMK2D, TUBE1, SAV1, AK4, ATP2A2, DDX19A,
NPIPB2, PYGL, PDPK1, COCH, BIRC7, TRPV1, IDS, TMEM68, GNG4, ZNF568, AKAP3, SAFB2, ZNF891, ACD, TNFRSF10B, LRP11, GRAMD1B, OSMR, MYO19, PDK3, ABCA1, RDM1, FMNL2, MUSK, IFNLR1,
MAST2, SAMHD1, PAQR5, TMEM116, OAS3, STC1, ZNF548, ZNF717, ADAMTS4, URGCP-MRPS24, ARFGEF3, STAMBPL1, PPME1, SHOX2, FZD4, SRRM1, ISY1-RAB43, PPP1R16B, BCAR3, THSD4, TLCD5, CFAP96, USP18, TCP11L1, RFC4,
SMAGP, CBFA2T2, PRELID2, CALU, PIAS2, FAM111B, PTGFRN, LNPK, WDR62, SCARB2, EDEM1

Down-regulated or lower (548):
PCDHB3 GPR39 GORASP1 KLRC3 PSMB7 DLGAP1 KRT15 GNE TMSB4X POLDIP2 POLR2G PSMD8 CPA1 CPA5 SHROOM3 ADSL CDC20 ATP5MK ERAL1 MRPS24 SET SIX1 CD63 HMGB1 COPG2
ATP5F1A SLC25A20 PSMD3 CADM1 AIFM1 COX6C PFDN2 SUPT4H1 CDC42BPG BCL2L11 PSMC5 COX7B PDF SNRPD3 CETN2 ZMAT2 SMIM19 CNDP2 AKR1C2 GSTK1 WDR70 CDSN PEX2 DNAJC5 PLEKHA7
SLC14A1 PSMB6 TMA7 MRPS23 TSFM MXRA7 ARF6 EMCN PFN1 FARS2 TEX101 PSMB1 STX8 TOMM6 CALM2 TMEM168 NDUFA6 PRNP VCP MSRA KIAA1191 ALDH3A2 PSMB2 CXCL5 EIF3I
MRPL41 SMIM30 SYT1 SEC11C SLC35B2 ECRG4 SCHIP1 CUL4B KRT86 EXOSC1 COPZ1 FAM107B HNRNPK MRPL15 EID2 COA3 UBE2I CKS2 MRPL48 HEXIM1 SEPHS1 RBM3 FAT2 CREG1 HLA-A
HBB EIF4A1 SNRNP25 MYCN POLR2K CXCL3 HNRNPR GRIK3 C17orf75 PSORS1C1 SSBP2 PIMREG TUBB COX20 PDHA1 POTEF ELOVL1 LIMD1 UQCC5 PPIL1 BPI FZD8 H2BC11 SNRPE UQCRH
KLK6 BEND7 RMP24 UFC1 KAZN TSR2 IGFBP1 ACOT2 RPIA RPL22 VXN HMGN3 KIF9 HTATIP2 HNRNPA0 HM13 S100A11 TCEAL4 COXFA4 MRPL20 NRBP1 DNAJC7 KRT80 ALG14 SDHC
RFX3 ATP5MC1 POMP COX17 POLE4 LHFPL1 KRT5 SMIM14 LBP PBDC1 NDUFB8 SEC14L2 TMEM132E C1orf216 COX16 NIPSNAP1 FIMP1 TFAP2A LAMTOR5 SKAP2 MRPS18C EVA1B HSBP1 DCTN2 NDUFS2
MT1X CKS1B GPBAR1 H2AZ1 SSR2 RARRES2 UQCRB ANXA11 COX18 PMVK YKT6 APP NCK2 TTC7A GHRHR MARCHF10 PDCD4 PSD2 NSA2 SLC66A3 TOMM22 NIPSNAP3A MEST MAML2 SFRP1
AEN RNASE1 ITGB8 HDGF ETF1 MON1B H2AC14 MINDY4 HNRNPM ANKRD33B NDUFB9 HNRNPAB EDN2 COX7A2 TTC4 TXN2 TMEM183A PEG10 LYRM4 OR4F16 ILKAP TOX2 ASB8 ANKEF1 HNRNPL
UBQLN4 SAP18 PPIH NFS1 SNRPF TCEAL6 TOMM20 PRPF38B MTIF3 TRAPPC3 MEIS2 KANK4 ELMOD2 PHLDA1 XTBD1 IFI16 RPS27L SOX17 ENAH LSM6 RPL35A LSM3 LSM5 SUMO1 CALML3
NTPCR EIF4E2 PIM3 BOLA2B NDUFS5 GIPC2 BMP3 SPSB1 CTSZ IRS1 COQ3 SNAPC5 FUNDC2 NDUFAF3 S100A2 SAR1A DCAF11 CNPPD1 TOB1 C1GALT1C1 ACTR1A PSMB5 STMN2 FAHD2B C6orf15
ARPC5L UQCC4 ETHE1 FBXL17 MLF2 AAGAB PFDN6 TP53I3 PSRC1 ERH OLFM4 SFXN4 SNRPG BCKDHB HLA-DRA GSTO1 ETV1 SEM1 SLC50A1 TBCA METAP2 VTI1B TSPAN15 UFD1 TATDN3
CAB39L APIP MRPS18B RTF2 SKP1 SDHAF4 UBD SNF8 SAE1 SNRPD2 FAM204A CHDH YWHAZ SRSF8 RPL26L1 DALRD3 SNRPB2 MICOS10 ETV6 SNX12 UBE2E3 SLC35F6 CCZ1B ANP32A ATP5PF
MEMO1 CUEDC1 BTN3A3 NQO1 PLAT H1-2 RASSF6 HEXA DMAC1 PINX1 CDH5 UBE2L3 TEAD4 GAR1 NDUFAF2 GABARAPL2 MRTO4 SF3B6 TUBA1B CRACDL OSR1 RPL39 SLC39A7 SLC39A1 NUTF2
CCNY OVCA2 KLK5 U2AF1 TCF7 KCTD4 SRI CCDC59 PPIA ARPC4-TTLL3 RAB13 ATP5PD PET100 ARL3 PADI3 H2AC12 PSPH IDH3B CDK6 NECTIN4 SPARCL1 RPS24 MRPL33 SLC25A5 KRT19
PDCD6 SRP14 TSPYL1 NIPSNAP2 CSPG4 GTF2H5 TRIB2 MRPS33 TMEM278 SVBP CD52 RP1L1 S100A4 KNG1 MYL12B ANXA1 SSBP1 RWDD1 PARK7 SNRPB SAA2 C19orf12 BRK1 BRINP3 MRPS17
RCC1 TNFSF15 UBAC2 TIMM8B DTD1 DGUOK MIMS2 YWHAE TUFT1 ACP2 UTP3 EBNA1BP2 ARL4C HNRNPA1 TBC1D7 LEFTY2 CENPW EPHA7 KRT16 CALB2 APH1A CCDC71 SLC47A2 PDIA3 ANAPC15
TRUB2 ATP5MF MAG RAB12 ZNF32 LSM1 HINT1 ATP5MJ MRPS7 ING3 MRPL24 MRPL36 ATP5MG RPL34 ALDH3A1 NEDD8 CDPF1 BYSL ID4 PIK3R1 APOL3 RPL36AL SLC35D2 MRPL21 TSLIG3B
AK9 PPP1R18 AJUBA DYNLL2 PIN4 NDUFB1 VSTM4 LEFTY1 NME1 CDC42 SEC61G MAGOHB TFCP2L1 LAMTOR1 EIF5AL1 ATF5 NCBP2 OARD1 ALKBH3 PIERCE1 CA5B ITFG2 OCIAD2 SLC16A2 MT1G
UBE2E1 RAN MCTS1 COX6B1 TATDN2 CALM1 BIRC5 SMIM7 APBB2 ANKRD65 PTMA HMGB3 BMF IL12A H3-3B RRS1 MRPL51 GRID1 MRPL40 NUDT16L1 NYAP2 SOBP HNRNPA3 DSC3 ARPC3
PHEX H2AC11 PCED1B GDI2 NDUFA9 RGMB DBI NDUFB2 SMAD1 HOXB8 NDUFB3 HNRNPA2B1 ATP5PO GSTA4 MRFAP1 H1-0 YWHAG ELF3 PEBP1 OR4F29 EMG1 SOAT1 PHF5A ATP5F1E AMOTL2
CCND1 RTCB NES SMARCE1 MRFAP1L1 ENSA ARPC2 PARL TYSND1 KRT9 COMMD1 DYRK4 CADM2 SNAPIN RPL7 RIPK4 RCSD1 RTN4IP1 NDUFA1 VDAC1 PLCZ1 ANK3 HNMT

Gene list: GSE165548 2 V 8 GEMCITABINE HUMAN
Study: GSE165548
